Gene set: PROX1
Species: Homo sapiens
Database: Harmonizome dataset LINCS L1000 CMAP CRISPR Knockout Consensus Signatures
Description: prospero homeobox 1. The protein encoded by this gene is a member of the homeobox transcription factor family. Members of this family contain a homeobox domain that consists of a 60-amino acid helix-turn-helix structure that binds DNA and RNA. The protein encoded by this gene is conserved across vertebrates and may play an essential role during development. Altered levels of this protein have been reported in cancers of different organs, such as colon, brain, blood, breast, pancreas, liver and esophagus. Alternative splicing results in multiple transcript variants. [provided by RefSeq, Jul 2012] (NCBI Entrez Gene Database, 5629)
Link: https://ncbi.nlm.nih.gov/gene/5629
Set type: gene perturbation
Association: gene-gene associations by differential expression of gene A following perturbation of gene B
Measurement: gene expression by L1000 assay

Increased expression (250):
WDR7 SSBP2 MATN2 LSM5 PBX3 OLFM4 GREM1 TFF1 ACKR3 PAN2 CA2 GAPDH SEMA6A RGS5 SYNM SCUBE2 GOLGA8A RTN2 ARMCX1 FHL1 ATP1A2 FCGBP NEFH CD40 ZNF160
GAREM1 LIMCH1 SLC12A2 TUBB2B GALNT6 LGALS3BP PEG10 ARMCX2 L1CAM FBP1 NAV2 CYP4B1 GABRE PRR11 OXTR ZNF721 MAB21L1 CYTH1 ZNF423 UCP2 ISL1 DCLK1 NBEA MPPED2 SLC4A4
TBX3 NES FBXW12 FOXF1 RET NOTCH2NLA DTX4 PLCB4 CD93 EEF1A2 ARAP3 MX1 PTPRE SELE PSMA7 CDKN2C NSG1 HEY1 NID1 AOPEP TWIST1 BST2 ATP8B1 REEP1 PFKFB3
HSPA1A BHLHE41 EEF1D MXI1 GUSBP3 NR4A2 NRCAM PDGFD DNAJA3 LGALS1 XPNPEP1 ZBTB20 ZCCHC2 SOX11 PTP4A2 LGALS13 ANOS1 NPIPB3 PPFIBP2 FIS1 SRC DST ADIRF ARNT2 PLAT
TFF3 PLEKHA5 ZNF652 PLAAT3 UBR4 PUF60 COX6C STS TENM1 IGF1R FAM13A TXNL1 SOX9 PIK3C2B ADGRL2 MSANTD2 GSPT2 KLF6 ANXA10 NUCLEOLIN TMEM255A SLC44A1 ADAMTSL3 SSPN TNNI1
ANXA3 HNRNPA1 MAP1B ESYT1 EIF3G MEOX2 ADD3 LYST MOAP1 TCF7 APOLD1 OXA1L GPA33 PLXDC1 ZFHX4 MVP SAMD4A SCD5 LGALS4 DOK5 TPM2 STMN2 SHOX2 AHR YTHDF1
HSPB8 SPRY4 TTN ANK2 FAM114A1 SEMA3C PFDN4 TBC1D30 OPHN1 TXNL4A HNMT TNNC1 PKD1P1 RASSF2 HAUS2 STK10 RUFY2 TIMP1 ROBO1 CX3CL1 HSPA5 NARS1 MTUS1 FTSJ3 IKBKE
SUSD4 SERPINB5 GTF2H3 OSBPL1A TENT5A ZNF512B KARS1 LOXL2 TRIM14 ACTC1 IGSF3 TXLNA ZNF611 DENND5A MYOF EDNRB KCNK12 NOLC1 TSPAN3 FRY LRP2 SLC26A4 VIM FBXL12 CDK11A
GALNT7 SEMA5A PPP2R3A RBFA KLHL41 RSRP1 CDK5RAP3 MGLL COX7A1 LONP2 SCRIB SLC75A1 OLFML2A MCAM GAB2 ZNF532 HNRNPD GBP2 GAL ARHGEF40 PEX14 RIN2 LCP1 POLR1B COX7C
PLIN2 FLII DUOX2 PCP4 DYRK2 SF3A3 PRPF4 CALCA SARAF VNN1 CDH17 SPINK1 MYOT JCAD THBD RTN1 CYP27B1 RASA4 SRSF4 CDH3 ATP9A FAM193A WSB1 DMXL2 ARMC9

Decreased expression (248):
METRN HOPX GLUL TSPAN4 S100A9 CSRP3 PERP TPSAB1 COPS7A HS2ST1 GPNMB STEAP1 S100A8 PLTP MCOLN1 C1S ATP6V1D ALDH3A1 NFATC3 PRF1 KRT19 NKG7 CST7 GZMA C1QB
CLEC2B S100A12 CD59 TMEM158 INHBA DRC9 C1R IL2RB FOXC1 FAM3C SNCA BAG2 SERPINE2 FST CCL5 SPINK5 BLVRB LTF KRT6A PTP4A1 GZMH SELENOP S100P GNLY IKZF1
PDHX UAP1 STAT3 FGFR3 SLA RNF130 S100A7 ABHD6 ARG1 SCEL SPRR1B IFITM2 GZMB SLPI RAB5C SPRR2B AKAP7 GNAI1 CD8A CD2 CDC20 LCN2 KLRK1 SGPP1 GZMK
IFITM1 APOBEC3G C1QA MPC2 STAT4 RPS5 RNF141 TPD52L1 SERPINF1 GSTA4 RNF167 ARRB2 PDLIM2 XCL1 ELP5 CD84 IGFBP2 SKAP2 SLC27A2 ECI2 PLBD1 MOXD1 COL6A2 CITED2 SLC1A3
PKP1 CFI POLR2D SIAH2 MICAL2 PRKCB SNX10 DUSP1 TSPAN6 NINJ2 VSIG4 KMO RAMP1 DNASE2 IDH2 PRR5 LOXL1 TSPAN5 CPVL GTF2H4 CHST12 CAPRIN1 MAN1A1 CDK8 CCDC85B
HPSE CASC3 CRYL1 UBE2S BMI1 PSMD10 SCNN1A MXRA7 AGR2 SAT1 SPARCL1 RCAN1 SERPINB2 BGN TSPAN13 TARP CSTA SPTSSA RAD23B C2 GCLC IGFBP1 ERGIC2 ID4 CIAO3
CD9 CD48 AIF1 MAGEA3 CCL18 AHSG KRT6B MRS2 FRZB CHRDL1 ODC1 MARCO EXOSC4 HP ALOX5AP APOD ALG6 ITIH2 LCP2 FABP7 HMGB3 APMAP MALL SPRR1A SIRT3
CLDND1 HPGDS HTRA1 IL18RAP SLC26A2 SPON2 CDK1 TGM3 CD69 SKIC8 RHCG AMD1 MMP11 CAMK2N1 CEL GALNT1 AMACR STOM GNG7 MERTK NPC2 VAV3 ENPP4 RAB25 FGG
PLPPR1 ALDH1A1 HDDC2 DSP PHYH KRT16 LPAR6 CPD CTSW SDHAF3 TGM2 H1-2 COBL SELENOF UBE2M SASH3 C3 CTSD EPCAM GPX3 MAP7 CEACAM6 TGIF1 GTF2A2 ORC5
ASF1A TENT5C SSX2IP G6PD TEX30 ABCG1 KRT5 BCL2L1 NKX2-2 SLC1A1 FUCA1 CRIP2 CLDN10 ZNF428 CXCL13 MFF ADIPOR1 CA12 NRGN IFITM3 ACAP1 ORM1 CCNB1IP1
